# CRCGN009_HEPG2_24H:H22

Organism: Homo sapiens
Source: Harmonizome dataset Carcinogenome Chemical Perturbation Carcinogenicity Signatures
Set type: small molecule perturbation
Association: gene-small molecule perturbation associations by differential expression of gene following small molecule perturbation
Measurement: gene expression by L1000 assay

tegafur 2.6 um perturbation at 24 h in HEPG2 (Carcinogenome)

Increased expression (34):
GSTZ1, ATP11B, ST3GAL5, INTS3, PRR15L, MCOLN1, EPN2, SQOR, CHMP6, CIAO3, MAP7, NR3C1, MEST, RRS1, PACSIN3, HLA-DMA, ADO, LPAR2, CCNF, GNAI1, DCUN1D4, TIMM22, CHN1, HLA-DRA, NUDT9,
PSMC3, PMM2, MTHFD2L, ARF5, GRAMD1C, NOC2L, CNGA1, EPB41L4B, DIPK1A

Decreased expression (40):
- PCNA (proliferating cell nuclear antigen)
- TLR4 (toll like receptor 4)
- CCNB2 (cyclin B2)
- DNM1L (dynamin 1L)
- CCNB1 (cyclin B1)
- C2CD5 (C2 calcium dependent domain containing 5)
- HSPB1 (heat shock protein family B (small) member 1)
- TLCD3A (TLC domain containing 3A)
- LDHD (lactate dehydrogenase D)
- HERPUD1 (homocysteine inducible ER protein with ubiquitin like domain 1)
- CCDC86 (coiled-coil domain containing 86)
- CSK (C-terminal Src kinase)
- FASTKD5 (FASTK mitochondrial RNA regulator 5)
- NUP85 (nucleoporin 85)
- ST6GALNAC2 (ST6 N-acetylgalactosaminide alpha-2,6-sialyltransferase 2)
- FBXL12 (F-box and leucine rich repeat protein 12)
- FABP5 (fatty acid binding protein 5)
- RNASE6 (ribonuclease A family member 6)
- SQSTM1 (sequestosome 1)
- HEATR1 (HEAT repeat containing 1)
- HMGCS1 (3-hydroxy-3-methylglutaryl-CoA synthase 1)
- RPS4Y1 (ribosomal protein S4 Y-linked 1)
- GNAS (GNAS complex locus)
- DERA (deoxyribose-phosphate aldolase)
- EDEM1 (ER degradation enhancing alpha-mannosidase like protein 1)
- CASP7 (caspase 7)
- PPP2CA (protein phosphatase 2 catalytic subunit alpha)
- YARS2 (tyrosyl-tRNA synthetase 2)
- HYOU1 (hypoxia up-regulated 1)
- NHERF1 (NHERF family PDZ scaffold protein 1)
- AOAH (acyloxyacyl hydrolase)
- MRPS7 (mitochondrial ribosomal protein S7)
- ATP1B2 (ATPase Na+/K+ transporting subunit beta 2)
- GRB2 (growth factor receptor bound protein 2)
- GABRA6 (gamma-aminobutyric acid type A receptor subunit alpha6)
- DDX47 (DEAD-box helicase 47)
- STAMBP (STAM binding protein)
- LONRF3 (LON peptidase N-terminal domain and ring finger 3)
- SV2C (synaptic vesicle glycoprotein 2C)
- LOC124907782 (dual specificity protein phosphatase 22)
